Set: 3-acetylcoumarin-4664
Species: Homo sapiens
Database: Harmonizome dataset CMAP Signatures of Differentially Expressed Genes for Small Molecules
Set type: small molecule perturbation
Association: gene-small molecule associations by differential expression of gene following small molecule perturbation
Measurement: gene expression by microarray

Increased expression (98):
NCF4, CLCA2, ZNF268, PPEF1, TFDP3, MEP1B, RAD51D, UTP14A, MAP2K5, MTMR7, ARHGAP25, INS, HCN4, IKZF1, HNRNPA3P1, HIPK3, RGR, TAAR5, UBE2B, HSPA6, SENP5, NOD2, PTH1R, ERO1B, CPED1,
ITGAL, FZD1, TTC12, LPIN1, ANGPTL4, ESRRG, ITGB1, HTR3B, OAS1, RPS14, MRPL20, CACNB2, H4C4, RB1, AGXT, STX7, TRIM2, PIK3IP1, DRP2, GRIK3, TET3, GK3, H4C1, VIPR2, XAF1,
PKD2L2, NR4A1, PCNX1, PAX2, SNTB1, SGCD, GZMK, STOML1, APBA1, PLIN2, RO60, ABCG1, RPGRIP1L, PAEP, PRELP, ITPK1, ZNF440, HOMER3, LRP4, ZFP37, DUSP1, CXCR2, CEACAM3, CRHR2, STAT6,
ADTRP, TUBB2B, NAB2, KLF12, KCNN1, WDR55, ZZEF1, SRGAP3, TAT, FBRS, SLITRK2, PSMB1, CYP1B1, ST8SIA4, APBB1, SLC16A6, CDKL1, NPY2R, FRS3, ASPHD1, C1orf116, RALGAPA1, IL1B

Decreased expression (100):
ELOA2, NEAT1, SEMA4D, CMKLR2, AMT, EPPK1, ZNF528, LINC00597, PIP5K1A, MUC3B, ACTMAP, KIAA0319L, MICALL2, H2BC17, B3GALT4, FBXO31, TBC1D8B, H3C11, KIFC1, ZNF141, EYA4, FAM53B, CAMKMT, H2BC11, CSRNP3,
FUT1, NDP, EMSY, RABL6, H1-6, HOXA1, STEAP4, CD79A, NOL10, NOCT, CYBRD1, SYNGR3, RSPH14, EDAR, KIAA0513, FLRT3, CERT1, ALOX12P2, KLHL25, PDIA3, SLC68A1, FUZ, ENTPD3, GALT, MAST3,
RIBC2, A4GALT, IFIT2, SLC43A1, IQSEC2, CCDC106, TGFBI, TRAPPC6A, GPRASP3, ZBTB22, GPR27, DDX6, FAM131A, CALCOCO1, PCOLCE, FBXL7, SUGCT, TRAPPC14, ADAM2, TNFSF9, MINDY3, OR7E47P, PRKAB2, CNIH3, IFT140,
IL32, ZNF14, EDN1, SYT17, FMO4, SUPT5H, THRAP3, STAG3L4, ANKZF1, PARM1, ELSPBP1, HMOX1, MYOZ1, LRP5L, SPTBN2, RELB, OCA2, CCDC198, TEAD1, FAM120C, HAMP, FHIP2B, PHC1, SHROOM2, LAMC3
